Doramapimod
Homo sapiens, Enrichr library Proteomics Drug Atlas 2023

Set type: proteins whose abundance changes after treatment with a compound
Resource: https://www.nature.com/articles/s41587-022-01539-0

Up-regulated or higher (143):
- PIEZO2 (piezo type mechanosensitive ion channel component 2)
- SEMA4F (ssemaphorin 4F)
- PAQR4 (progestin and adipoQ receptor family member 4)
- CEP89 (centrosomal protein 89)
- DNM1L (dynamin 1L)
- CRAMP1 (cramped chromatin regulator 1)
- LAMC2 (laminin subunit gamma 2)
- LTBR (lymphotoxin beta receptor)
- IFIT3 (interferon induced protein with tetratricopeptide repeats 3)
- JUN (Jun proto-oncogene, AP-1 transcription factor subunit)
- FCHSD2 (FCH and double SH3 domains 2)
- ZBTB1 (zinc finger and BTB domain containing 1)
- STARD10 (StAR related lipid transfer domain containing 10)
- PLEKHG1 (pleckstrin homology and RhoGEF domain containing G1)
- HEXIM2 (HEXIM P-TEFb complex subunit 2)
- PRNP (prion protein (Kanno blood group))
- ITGB4 (integrin subunit beta 4)
- TTC38 (tetratricopeptide repeat domain 38)
- MCL1 (MCL1 apoptosis regulator, BCL2 family member)
- FAM219B (family with sequence similarity 219 member B)
- ZNF185 (zinc finger protein 185 with LIM domain)
- EEPD1 (endonuclease/exonuclease/phosphatase family domain containing 1)
- PDE2A (phosphodiesterase 2A)
- PEX2 (peroxisomal biogenesis factor 2)
- SVBP (small vasohibin binding protein)
- SEMA7A (semaphorin 7A (JohnMiltonHagen blood group))
- TBC1D14 (TBC1 domain family member 14)
- IFIT1 (interferon induced protein with tetratricopeptide repeats 1)
- PRKAG2 (protein kinase AMP-activated non-catalytic subunit gamma 2)
- TRERF1 (transcriptional regulating factor 1)
- PTTG1IP (PTTG1 interacting protein)
- SYNE1 (spectrin repeat containing nuclear envelope protein 1)
- HOXB7 (homeobox B7)
- NBPF20 (NBPF member 20)
- PPP1R14C (protein phosphatase 1 regulatory inhibitor subunit 14C)
- FLYWCH1 (FLYWCH-type zinc finger 1)
- PRPF39 (pre-mRNA processing factor 39)
- ITGB8 (integrin subunit beta 8)
- ACOX1 (acyl-CoA oxidase 1)
- FKBP14 (FKBP prolyl isomerase 14)
- FNIP1 (folliculin interacting protein 1)
- SAMD4A (sterile alpha motif domain containing 4A)
- TPM4 (tropomyosin 4)
- ZNF451 (zinc finger protein 451)
- F8A1 (coagulation factor VIII associated 1)
- SETDB2 (SET domain bifurcated histone lysine methyltransferase 2)
- PIK3C2B (phosphatidylinositol-4-phosphate 3-kinase catalytic subunit type 2 beta)
- IFITM3 (interferon induced transmembrane protein 3)
- ERCC8 (ERCC excision repair 8, CSA ubiquitin ligase complex subunit)
- NDFIP2 (Nedd4 family interacting protein 2)
- MROH6 (maestro heat like repeat family member 6)
- KDM4B (lysine demethylase 4B)
- ADAM22 (ADAM metallopeptidase domain 22)
- RNF26 (ring finger protein 26)
- LAMB3 (laminin subunit beta 3)
- MANEAL (mannosidase endo-alpha like)
- ARMCX5 (armadillo repeat containing X-linked 5)
- CEP104 (centrosomal protein 104)
- ARAP2 (ArfGAP with RhoGAP domain, ankyrin repeat and PH domain 2)
- ALAS1 (5'-aminolevulinate synthase 1)
- KCTD18 (potassium channel tetramerization domain containing 18)
- FHL2 (four and a half LIM domains 2)
- SORBS1 (sorbin and SH3 domain containing 1)
- NDST1 (N-deacetylase and N-sulfotransferase 1)
- SLC35A3 (solute carrier family 35 member A3)
- CUEDC1 (CUE domain containing 1)
- STEAP2 (STEAP2 metalloreductase)
- BCAR3 (BCAR3 adaptor protein, NSP family member)
- MT1F (metallothionein 1F)
- TMEM200A (transmembrane protein 200A)
- TMEM63A (transmembrane protein 63A)
- SH3RF2 (SH3 domain containing ring finger 2)
- SBNO2 (strawberry notch homolog 2)
- RAB27B (RAB27B, member RAS oncogene family)
- LOXL2 (lysyl oxidase like 2)
- USP54 (ubiquitin specific peptidase 54)
- SYNE3 (spectrin repeat containing nuclear envelope family member 3)
- TRIML2 (tripartite motif family like 2)
- ENKD1 (enkurin domain containing 1)
- LONP2 (lon peptidase 2, peroxisomal)
- CYP51A1 (cytochrome P450 family 51 subfamily A member 1)
- ARHGDIB (Rho GDP dissociation inhibitor beta)
- ABHD5 (abhydrolase domain containing 5, lysophosphatidic acid acyltransferase)
- ZNF587B (zinc finger protein 587B)
- SNX17 (sorting nexin 17)
- EHD2 (EH domain containing 2)
- OGFRL1 (opioid growth factor receptor like 1)
- CST6 (cystatin E/M)
- RITA1 (RBPJ interacting and tubulin associated 1)
- RNF170 (ring finger protein 170)
- TRNAU1AP (tRNA selenocysteine 1 associated protein 1)
- PTPRU (protein tyrosine phosphatase receptor type U)
- OTUD5 (OTU deubiquitinase 5)
- ITPRIP (inositol 1,4,5-trisphosphate receptor interacting protein)
- GLI2 (GLI family zinc finger 2)
- CCDC15 (coiled-coil domain containing 15)
- EXPH5 (exophilin 5)
- SERPINE1 (serpin family E member 1)
- ZBTB44 (zinc finger and BTB domain containing 44)
- TRDMT1 (tRNA aspartic acid methyltransferase 1)
- S100A5 (S100 calcium binding protein A5)
- TIMM22 (translocase of inner mitochondrial membrane 22)
- MICAL2 (microtubule associated monooxygenase, calponin and LIM domain containing 2)
- MIDEAS (mitotic deacetylase associated SANT domain protein)
- ABHD3 (abhydrolase domain containing 3, phospholipase)
- METTL25 (methyltransferase like 25)
- SBSN (suprabasin)
- TIPE1 (TNF alpha induced protein 8 like 1)
- TGM2 (transglutaminase 2)
- POLR3K (RNA polymerase III subunit K)
- DES (desmin)
- NDUFB8 (NADH:ubiquinone oxidoreductase subunit B8)
- CYBA (cytochrome b-245 alpha chain)
- MAP3K1 (mitogen-activated protein kinase kinase kinase 1)
- GM2A (ganglioside GM2 activator)
- ZNF696 (zinc finger protein 696)
- IGFBP6 (insulin like growth factor binding protein 6)
- ORMDL1 (ORMDL sphingolipid biosynthesis regulator 1)
- TUFT1 (tuftelin 1)
- NEK6 (NIMA related kinase 6)
- ZC4H2 (zinc finger C4H2-type containing)
- CALB2 (calbindin 2)
- MRAS (muscle RAS oncogene homolog)
- ANGPTL4 (angiopoietin like 4)
- CYP24A1 (cytochrome P450 family 24 subfamily A member 1)
- TMEM177 (transmembrane protein 177)
- BDP1 (BDP1 general transcription factor IIIB subunit)
- DHRS1 (dehydrogenase/reductase 1)
- THSD4 (thrombospondin type 1 domain containing 4)
- PRELID1 (PRELI domain containing 1)
- DGCR2 (DiGeorge syndrome critical region gene 2)
- FAM120C (family with sequence similarity 120 member C)
- CARD19 (caspase recruitment domain family member 19)
- MYH7B (myosin heavy chain 7B)
- SHFL (shiftless antiviral inhibitor of ribosomal frameshifting)
- ENPP5 (ectonucleotide pyrophosphatase/phosphodiesterase family member 5)
- SHANK2 (SH3 and multiple ankyrin repeat domains 2)
- OBSL1 (obscurin like cytoskeletal adaptor 1)
- SULT1C2 (sulfotransferase family 1C member 2)
- MB21D2 (Mab-21 domain containing 2)
- RAB3A (RAB3A, member RAS oncogene family)
- CBR3 (carbonyl reductase 3)
- LZTS1 (leucine zipper tumor suppressor 1)

Down-regulated or lower (143):
ZFP36L1 PFDN6 PLPP2 ATP6AP1 EPHB4 ZDHHC18 FBXO17 MRPL53 MAPK13 MTIF3 TOMM5 ZNF749 PXYLP1 ZBTB7A ZMYM6 MCPH1 IER5L STOML1 TMPPE AOC1 SLC17A5 MAPK9 KDM5B TTC14 PLSCR3
FBXW4 SAT2 HMGB2 DOP1A FEM1B BCAS2 FBXL8 MIF ALPK3 GDF15 DOLK ATP9A COL14A1 S100A6 TMC4 ZFHX3 CPN1 TMSB10 RASSF3 ENO1 SDC4 MSRA EPHA2 ATG13 TMCO6
RPLP1 TTLL4 EIF5A SEZ6L2 ZNF823 ITGB3BP TBC1D25 MAN2B2 TNNC2 XBP1 ARHGAP44 ARHGAP31 COL17A1 HEXIM1 GAS6 TTN EPHA5 KDM4D YAP1 TBC1D13 DDTL NFE2L1 DCHS2 EPB41L5 CREBZF
MCOLN1 PEX19 CMPK2 MLLT6 ZNF714 SLC38A2 MIEN1 MKNK2 NUCB1 GRHL1 DMTF1 MSMO1 NDUFA10 ERH ADCY6 SETD9 ERCC5 HBS1L CHST3 AREG RPLP2 KMT2B ADGRE2 ZXDC CSNK1G3
CTSB CREG1 MCOLN2 COL2A1 ADAP2 MTG2 ARSK PLEKHO2 DDX60L RPL30 UBL7 CACNA2D2 MEMO1 SF3B5 ULK1 TXNRD3 CILP2 CCNDBP1 NDUFAB1 COA5 COL1A1 TC2N XRCC5 SLC26A11 SLC9B2
MCFD2 MYPOP CLIC3 PFDN1 ATOX1 RBX1 PTRHD1 NEO1 VWA1 MTPN DBI ZBTB45 EPHB3 ZNF611 MRPL50 NF1 VAMP8 ODC1
